Organism: Homo sapiens
Source: Enrichr library RNAseq Automatic GEO Signatures Human
Set type: genes differentially expressed between conditions of a GEO RNA-seq study

Up-regulated or higher (250):
AC006978.6, ACCS, ACVR1C, ADGRV1, AF011889.5, AGAP10P, AHNAK2, AMY1C, ANKRD23, ANKRD36C, ANKRD44, AP000275.65, AP005901.1, APBB3, APC2, AQP11, ARHGAP30, ATXN3, B3GAT2, BEAN1, BEST1, BMS1P7, BSDC1, C1QTNF3, C6orf141,
CA12, CCBE1, CCDC13, CCDC28B, CCL28, CCT6A2P, CD226, CD63, CDK5R2, CFAP251, CFAP96, CH17-264B6.4, CH17-472G23.4, CH17-64J14.4, CHMP1B, CHN2, CLBA1, CMYA5, CNTD1, COL6A3, COLEC12, COMMD3-BMI1, CPT1B, CTAGE9, CTD-2026D20.3,
CTD-3138B18.4, CTSL, CXCR5, CYB5R2, DCAF4, DNHD1, DPY19L2P4, EBP, ECM1, EEF1B2P3, EFNA1, EOMES, ERG28, FADS1, FAM131A, FAM178B, FAM218A, FAM76A, FAM86B3P, FBXW10B, FDFT1, FGF1, FTH1P7, FZD4, GABBR1,
GADL1, GALNT4, GCNA, GIPR, GOLGA6L4, GS1-114I9.3, GSDME, HABP4, HAPLN3, HHIPL2, HHLA1, HK2P1, HMGA2, HMGB1P20, HNRNPA3P6, HOXA13, HSD11B1L, HSPA6, ICAM1, IFNE, IL16, IL27RA, JRKL, KAZALD1, KLF8,
KLHL24, L1CAM, LAMA3, LAMC2, LBHD1, LCA5L, LCP1, LPIN1, LRRC37A15P, LRRC75B, LRRK1, LUC7L, LYG2, MAGED2, MCF2L2, MCOLN3, METTL18, MMP17, MRNIP, MROH7, MXRA8, NABP1, NAP1L4P1, NBPF12, NBPF15,
NBPF25P, NFKBIA, NLRP1, NLRP12, NPIPA3, NPM1P46, NSDHL, NUDT17, NUTM2B, OPTN, OR7D2, ORAI3, PCDHB11, PCDHB15, PCDHB3, PCDHB6, PCDHGB1, PCDHGB2, PCDHGB3, PDZK1, PGBD3, PHF11, PIP4P1, PMS2P3, POLR3D,
PORCN, PPIL6, PROB1, PRRT3, PSMD10P2, PTMS, PTPRE, RAB7B, RALGAPA1P1, RELB, RGPD5, RHOBTB1, RNF168, RNPC3, RP11-101E3.5, RP11-1023L17.1, RP11-1281K21.1, RP11-1415C14.3, RP11-152F13.13, RP11-159D12.5, RP11-231C14.4, RP11-32B5.1, RP11-408P14.1, RP11-516A11.1, RP11-583F2.1,
RP11-641D5.1, RP11-74M13.4, RP11-761N21.2, RP11-793H13.10, RP11-796G6.1, RP11-903H12.5, RP13-104F24.3, RP3-342P20.2, RP4-635E18.9, RP4-800G7.2, RP5-1000K24.2, RP9P, RPL13AP5, RPL7P1, RPSAP4, RPSAP52, RSPH9, RUFY3, S100A4, SCGB3A2, SHLD2P3, SLC16A10, SLC16A2, SLC16A4, SLC22A4,
SLC25A27, SLC44A3-AS1, SLC50A1, SLC52A1, SLC71A3P, SMG1P4, SNCA, SNRPEP4, SOD2, SPACA6, SPINK9, SPTLC1P1, SRSF5, STAG3L2, STEAP3, SUPT7L, SWT1, SYT14, TBC1D3, TBC1D3B, TBC1D3E, TBC1D3I, TCEAL9, THBS3, THNSL2,
TM7SF2, TNC, TNFRSF25, TOP6BL, TPP1, TRIM56, TRIM72, TRMT9B, TRPV6, TUBA1A, TVP23C, VAMP1, VAT1, XXBAC-B562F10.11, ZEB1, ZFYVE26, ZNF224, ZNF226, ZNF343, ZNF493, ZNF517, ZNF7, ZNF815P, ZNF969P, ZSCAN12P1

Down-regulated or lower (250):
MALT1, KLHL11, TINAGL1, ARHGAP26, TBC1D3C, RPS2P5, RP11-15K19.2, AURKA, VEPH1, ARSK, LRTOMT, RTTN, MELK, AC073333.1, PARP4P2, SGO1, AC074141.1, FSTL1, NCEH1, SKA1, PARD6G, CNIH2, RASGRF1, FPR3, RBPMS,
TGM5, MCCC2, UNC13C, ACAP1, TTLL5, H2AZ1, SEPHS1, LA16C-431H6.6, VANGL1, RANBP17, SKI, COQ2, NCAPG2, RGL1, PCTP, C6orf52, ADAMTS3, ZNF599, B4GALT5, CPA4, CCND3, WNT5A, BUB1, TRMU, LIMCH1,
DYNLT2B, PROSER2, TYMS, RP11-111F5.2, NCAPH, SLCO2A1, SLC8A1, ADAM12, ATP13A5, KNL1, BORA, PMS2P5, SYNJ1, LIMA1, PTGES, MYLIP, JADE1, GLB1L2, SNURF, ALDH1A3, GPSM2, CTD-2545G14.7, TOGARAM2, CRTC1, RP11-50D9.1,
CTD-2132N18.3, CNOT1, TTC23, NUSAP1, CDKN3, MYCBP, KRT80, SAMD12, ULK4P2, TBC1D31, AIMP2, NSFP1, CTDSPL, RP4-657E11.10, CCNB1, NDC1, ANLN, ECT2, RP11-432B6.3, ETFDH, DEPDC1B, TTLL1, HSD17B6, NEDD9, NDUFB6,
LPGAT1, KNSTRN, ATP5MC1P4, ZNF473, STS, MCMDC2, ARL3, POTEC, NUP98, TGFA, ABHD2, FRY, PEDS1-UBE2V1, SACK1D, CCNB2, TMC5, RP5-1021I20.4, EFEMP1, NDUFA6, KIF18A, ZNF318, PPIAL4C, GON7, NANOS1, CENPN,
LRRC66, KIF9, CKAP2, PER3, RP11-286N22.8, TMEM61, PODNL1, KPNA2, EIF3CL, KCNQ3, NCAPD3, C2CD3, HS3ST3B1, CKAP5, PPIH, SERPINB7, HADH, DEPDC1, SMCO4, GUCY1A2, BUB1B, STIL, GRK4, NUDT5, RPS2P46,
VPS45, CHCHD2, HEG1, KIF14, TPRG1, PRICKLE1, SKA3, USP18, PGF, NPHP1, IL1R2, ZNF214, KIF20A, HS6ST3, IGFLR1, AP000295.9, NCAPG, PRIMA1, CAPN6, SIX1, ZNRF2P2, TMEM200B, RPL3L, CYP8B1, RNF145,
AC096949.1, SLC1A6, DNAJB5, CHRAC1, F8, PTCHD4, FHDC1, HMGB1P10, NEK2, RP11-526D8.11, GALNT18, DONSON, RP11-603J24.9, TMEM71, FOXA1, ZC3H11B, RP11-298A10.1, DHRS3, OLAH, NUP205, EDN1, TGFBI, RARRES1, TOP2A, POU5F2,
SPDL1, RNASEH2B, AC093616.4, ZNF844, RFWD3, PDXP, KIF20B, TIMP3, TMEM106C, HSPE1-MOB4, GABRP, ARHGAP11A, ERCC6L, ZNF106, AJUBA, VGLL1, TPX2, RP11-140L24.4, TM7SF3, CDK1, PRR4, LAPTM4B, NUP43, LMNB1, HYKK,
LRRIQ3, SORBS2, HS6ST2, KIF23, NCAPD2, SLC39A10, PSPH, SIRPB3P, DLGAP5, SMC2, RPL15P3, DNAJC12, UBR7, PRC1, CNGA1, DHTKD1, RACGAP1, RPSAP61, GRAMD1C, PABPC3, KIF2C, H4C9, GNG5, NEURL1B, TXNDC17

Gene set: Β-Caryophyllene Upregulation Srebp-Dependent Biosynthesis GSE125511 1
Study: GSE125511
